Gene list: CPC006 HCT116 6H-BRD-A36630025-0.35
Species: Homo sapiens
Database: Enrichr library LINCS L1000 Chem Pert
Set type: genes differentially expressed after treatment with a drug or compound
Resource: https://clue.io/

Up-regulated or higher (134):
CDH8 BTN2A2 PADI3 ESR1 ICAM1 JMJD7 PNLIPRP2 PPP2R5D ANO10 KRT19P2 ZWINT WHRN ITGB3 AAGAB IL21R CCHCR1 RARB HLF KCNJ12 DLEC1 DRD1 DDX28 PDE4DIP GNAZ APRT
MBNL2 GNL3L CREB3L1 LSM14A ZXDB TM9SF3 CLCNKB ARPC2 IL16 RASA3 ATXN1 TCF12 GNAI3 EPS8 HSPA13 EFCAB11 ATP2B3 GNRHR CDC40 STAT3 CCN2 FAM234B FGFR2 FBXO38 HEBP1
NR1H2 ZWILCH DNAI2 EDEM3 ADH5 CAPZA2 ATP2B2 PMPCA NR2F6 CALM1 SHTN1 MIS18A APOE PTPN6 BNIP3L HLTF HAB1 TUBB6 OXSR1 HLA-DRA PYY ARSD C6orf62 NPRL3 ATG9A
DDIT4 ADCY2 PVR CACNA1D DUSP7 ARMC9 ANKRD26 ARID5B GGA2 DDB2 ITCH UBE2C CARS1 CDC14B KRT34 PMP22 KIF18B CYP2A7 UBQLN2 NPBWR2 IGFBP1 HNRNPA3 LAMA3 CASP1 ARHGAP26
CHMP6 CD2BP2 ASB4 ATOSB NALF2 PRPF18 CD7 GMDS ZXDC DAP GYPA FN1 ST3GAL6 FGF2 KDM3A CD4 GYS1 BRD3OS KAZN P4HTM FKSG49 GRB10 EPAS1 CD74 ADAP2
ABI3BP ADRA1A APMAP ENPP1 PACRG GDF10 NRXN2 AURKA BAX

Down-regulated or lower (126):
- AURKA (aurora kinase A)
- BAHCC1 (BAH domain and coiled-coil containing 1)
- ATXN3 (ataxin 3)
- EXOSC4 (exosome component 4)
- IL4R (interleukin 4 receptor)
- NUP62 (nucleoporin 62)
- CENPE (centromere protein E)
- GGCX (gamma-glutamyl carboxylase)
- COPS8 (COP9 signalosome subunit 8)
- COG7 (component of oligomeric golgi complex 7)
- CHRNG (cholinergic receptor nicotinic gamma subunit)
- CELF3 (CUGBP Elav-like family member 3)
- AKIRIN2-AS1
- ATP6V1D (ATPase H+ transporting V1 subunit D)
- FEZ1 (fasciculation and elongation protein zeta 1)
- ETFB (electron transfer flavoprotein subunit beta)
- NPC1 (NPC intracellular cholesterol transporter 1)
- RAC2 (Rac family small GTPase 2)
- NQO2 (N-ribosyldihydronicotinamide:quinone dehydrogenase 2)
- ARMC8 (armadillo repeat containing 8)
- STAT5B (signal transducer and activator of transcription 5B)
- CEP85 (centrosomal protein 85)
- POU5F1P4 (POU class 5 homeobox 1 pseudogene 4)
- ZNF862 (zinc finger protein 862)
- CTSK (cathepsin K)
- DSG2 (desmoglein 2)
- CLIC5 (CLIC family member 5)
- ZKSCAN5 (zinc finger with KRAB and SCAN domains 5)
- BRD4 (bromodomain containing 4)
- ANXA2P2 (annexin A2 pseudogene 2)
- DNAJC8 (DnaJ heat shock protein family (Hsp40) member C8)
- LAGE3 (L antigen family member 3)
- MIA2 (MIA SH3 domain ER export factor 2)
- CYLC2 (cylicin 2)
- AMZ2 (archaelysin family metallopeptidase 2)
- ARFIP2 (ARF interacting protein 2)
- SCARB1 (scavenger receptor class B member 1)
- CKS2 (CDC28 protein kinase regulatory subunit 2)
- SYNGR3 (synaptogyrin 3)
- KAT6A (lysine acetyltransferase 6A)
- HSPB1 (heat shock protein family B (small) member 1)
- CYB5B (cytochrome b5 type B)
- GAP43 (growth associated protein 43)
- CDHR1 (cadherin related family member 1)
- SRC (SRC proto-oncogene, non-receptor tyrosine kinase)
- DTNA (dystrobrevin alpha)
- COX5B (cytochrome c oxidase subunit 5B)
- CYBA (cytochrome b-245 alpha chain)
- NIT1 (nitrilase 1)
- CRABP1 (cellular retinoic acid binding protein 1)
- COASY (Coenzyme A synthase)
- CLU (clusterin)
- CRYZ (crystallin zeta)
- CTIF (cap binding complex dependent translation initiation factor)
- TSLIG2 (tRNA splicing ligase complex subunit 2)
- AMT (aminomethyltransferase)
- ADAM17 (ADAM metallopeptidase domain 17)
- ADAM28 (ADAM metallopeptidase domain 28)
- LINC01558 (long intergenic non-protein coding RNA 1558)
- REEP4 (receptor accessory protein 4)
- CTSG (cathepsin G)
- COL4A3 (collagen type IV alpha 3 chain)
- ADRB3 (adrenoceptor beta 3)
- POU2F1 (POU class 2 homeobox 1)
- ACSL5 (acyl-CoA synthetase long chain family member 5)
- CENPS (centromere protein S)
- CD47 (CD47 molecule)
- EGR1 (early growth response 1)
- PRKAR1B (protein kinase cAMP-dependent type I regulatory subunit beta)
- ADGRA2 (adhesion G protein-coupled receptor A2)
- COMT (catechol-O-methyltransferase)
- PRR15L (proline rich 15 like)
- ADAMTS2 (ADAM metallopeptidase with thrombospondin type 1 motif 2)
- AMPD3 (adenosine monophosphate deaminase 3)
- DHCR24 (24-dehydrocholesterol reductase)
- DDR2 (discoidin domain receptor tyrosine kinase 2)
- DUSP10 (dual specificity phosphatase 10)
- EIF2B3 (eukaryotic translation initiation factor 2B subunit gamma)
- TBP (TATA-box binding protein)
- RAI14 (retinoic acid induced 14)
- FAM50A (family with sequence similarity 50 member A)
- FOXF1 (forkhead box F1)
- CUL4A (cullin 4A)
- MSH6 (mutS homolog 6)
- IGF2R (insulin like growth factor 2 receptor)
- CALB2 (calbindin 2)
- APEX1 (apurinic/apyrimidinic endodeoxyribonuclease 1)
- GSTZ1 (glutathione S-transferase zeta 1)
- DDAH2 (DDAH family member 2, ADMA-independent)
- CAMSAP1 (calmodulin regulated spectrin associated protein 1)
- GPRASP3 (G protein-coupled receptor associated sorting protein family member 3)
- RFC5 (replication factor C subunit 5)
- AHSP (alpha hemoglobin stabilizing protein)
- CDC14A (cell division cycle 14A)
- ACTB (actin beta)
- BACE2 (beta-secretase 2)
- NPRL2 (NPR2 like, GATOR1 complex subunit)
- EDA (ectodysplasin A)
- CEP68 (centrosomal protein 68)
- DAXX (death domain associated protein)
- ASPH (aspartate beta-hydroxylase)
- INE1 (inactivation escape 1)
- AAK1 (AP2 associated kinase 1)
- GHITM (growth hormone inducible transmembrane protein)
- HES1 (hes family bHLH transcription factor 1)
- CACNG5 (calcium voltage-gated channel auxiliary subunit gamma 5)
- ADARB1 (adenosine deaminase RNA specific B1)
- SKIC2 (SKI2 subunit of superkiller complex)
- CYP2D6 (cytochrome P450 family 2 subfamily D member 6 (gene/pseudogene))
- TFDP1 (transcription factor Dp-1)
- CES1 (carboxylesterase 1)
- QTMAN (queuosine-tRNA mannosyltransferase)
- CALML4 (calmodulin like 4)
- TSPAN6 (tetraspanin 6)
- ATXN10 (ataxin 10)
- BTN3A3 (butyrophilin subfamily 3 member A3)
- ARF4 (ARF GTPase 4)
- HAVCR1 (hepatitis A virus cellular receptor 1)
- COMP (cartilage oligomeric matrix protein)
- YKT6 (YKT6 vesicular SNARE protein)
- HK2 (hexokinase 2)
- ENSA (endosulfine alpha)
- FERMT2 (FERM domain containing kindlin 2)
- PDHX (pyruvate dehydrogenase complex component X)
- FDFT1 (farnesyl-diphosphate farnesyltransferase 1)
- NRAS (NRAS proto-oncogene, GTPase)
